Set: AD-55-WK61_1uM
Species: Homo sapiens
Database: Harmonizome dataset NIBR DRUG-seq U2OS MoA Box Gene Expression Profiles
Description: Dose=1uM, N-(4-(tert-Butyl)phenyl)-4-(pyridin-4-ylmethyl)isoquinolin-1-amine, RAF Inhibitor targeting BRAF, RAF1 (Novartis, 10090393)
Link: https://pubchem.ncbi.nlm.nih.gov/compound/10090393
Set type: drug perturbation
Association: gene-drug perturbation associations by differential expression of gene following drug perturbation
Measurement: gene expression by RNA-seq

Increased expression (12):
MT2A, TGM2, RPS16, EEF1A1, SNU13, RPS18, HMGA1, NDUFAF8, KRT18, MT1E, EBNA1BP2, ETV4

Decreased expression (23):
MAGED1, KRT17, PDLIM1, TP53I11, CLPTM1L, CPA4, CLU, DHRS2, LOXL4, C1orf198, HSPB1, EDN2, SMIM29, CRABP2, CRYAB, REXO2, TMEM37, TUBB, SYNPO, RAB7B, ALOX5, PKNOX1, PDXK
